Organism: Homo sapiens
Source: Enrichr library LINCS L1000 Chem Pert
Set type: genes differentially expressed after treatment with a drug or compound
Resource: https://clue.io/

Up-regulated or higher (17):
ATP2A3, AHNAK, CYLD, ATP2B1, IFNGR1, CBFA2T2, RAP1GAP, HMGXB4, XK, DUSP22, LSM14A, NAXD, EP400, CACYBP, ADH5, DBP, GPATCH1

Down-regulated or lower (4):
CD40 CEP135 GALE SNAP25

Set: CPC004 PC3 24H-triflupromazine hydrochloride-10.0
